CPC014 HA1E 6H-s1018-10.0
Homo sapiens, Enrichr library LINCS L1000 Chem Pert

Set type: genes differentially expressed after treatment with a drug or compound
Resource: https://clue.io/

Up-regulated or higher (77):
- A4GALT (alpha 1,4-galactosyltransferase (P1PK blood group))
- AAK1 (AP2 associated kinase 1)
- ABCG4 (ATP binding cassette subfamily G member 4)
- ACKR3 (atypical chemokine receptor 3)
- ADRA1A (adrenoceptor alpha 1A)
- AFG3L2 (AFG3 like matrix AAA peptidase subunit 2)
- AGPAT5 (1-acylglycerol-3-phosphate O-acyltransferase 5)
- AKAP13 (A-kinase anchoring protein 13)
- APEH (acylaminoacyl-peptide hydrolase)
- APOE (apolipoprotein E)
- ARFRP1 (ARF related protein 1)
- ARL4A (ARF like GTPase 4A)
- ASTE1 (asteroid structure-specific endonuclease 1)
- ATIC (5-aminoimidazole-4-carboxamide ribonucleotide formyltransferase/IMP cyclohydrolase)
- AURKA (aurora kinase A)
- AZGP1P1 (AZGP1 pseudogene 1)
- BAHD1 (bromo adjacent homology domain containing 1)
- BTN3A3 (butyrophilin subfamily 3 member A3)
- C2orf72 (chromosome 2 open reading frame 72)
- C5 (complement C5)
- CA12 (carbonic anhydrase 12)
- CACNA1D (calcium voltage-gated channel subunit alpha1 D)
- CACTIN (cactin, spliceosome C complex subunit)
- CAPN10 (calpain 10)
- CAT (catalase)
- CCR3 (C-C motif chemokine receptor 3)
- CD300A (CD300a molecule)
- CDC45 (cell division cycle 45)
- CLCN7 (Cl-/H+ antiporter 7)
- COQ8A (coenzyme Q8A)
- CTAG2 (cancer/testis antigen 2)
- CUL5 (cullin 5)
- DCAF11 (DDB1 and CUL4 associated factor 11)
- DDB2 (damage specific DNA binding protein 2)
- DDX28 (DEAD-box helicase 28)
- DGCR6L (DiGeorge syndrome critical region gene 6 like)
- DMPK (DM1 protein kinase)
- ELAVL2 (ELAV like RNA binding protein 2)
- ENC1 (ectodermal-neural cortex 1)
- EPB41L1 (erythrocyte membrane protein band 4.1 like 1)
- ERG28 (ergosterol biosynthesis 28 homolog)
- EVI5 (ecotropic viral integration site 5)
- FBRS (fibrosin)
- FBXO24 (F-box protein 24)
- GABBR2 (gamma-aminobutyric acid type B receptor subunit 2)
- GABRG2 (gamma-aminobutyric acid type A receptor subunit gamma2)
- GPER1 (G protein-coupled estrogen receptor 1)
- H2BC14 (H2B clustered histone 14)
- IL16 (interleukin 16)
- IQSEC3 (IQ motif and Sec7 domain ArfGEF 3)
- ISOC1 (isochorismatase domain containing 1)
- ITCH (itchy E3 ubiquitin protein ligase)
- KAT8 (lysine acetyltransferase 8)
- KCND3 (potassium voltage-gated channel subfamily D member 3)
- KCNJ12 (potassium inwardly rectifying channel subfamily J member 12)
- L1CAM (L1 cell adhesion molecule)
- LAMP2 (lysosome associated membrane protein 2)
- LOC440434
- MEAK7 (MTOR associated protein MEAK7)
- MIF (macrophage migration inhibitory factor)
- MRPS2 (mitochondrial ribosomal protein S2)
- NBR1 (NBR1 autophagy cargo receptor)
- NOTCH1 (notch receptor 1)
- NRP1 (neuropilin 1)
- NRXN3 (neurexin 3)
- PMS2P5 (PMS1 homolog 2, mismatch repair system component pseudogene 5)
- PPM1G (protein phosphatase, Mg2+/Mn2+ dependent 1G)
- RETREG2 (reticulophagy regulator family member 2)
- RGS5 (regulator of G protein signaling 5)
- RPA3 (replication protein A3)
- RRN3 (RNA polymerase I transcription factor RRN3)
- RTCB (RNA 2',3'-cyclic phosphate and 5'-OH ligase)
- SFRP1 (secreted frizzled related protein 1)
- STK39 (serine/threonine kinase 39)
- TIMELESS (timeless circadian regulator)
- TM9SF3 (transmembrane 9 superfamily member 3)
- ZNF407 (zinc finger protein 407)

Down-regulated or lower (82):
BAIAP3, HOMER2, AQP1, SH3BP5, ZNF821, ASF1B, CPN2, HLA-DMA, MLN, CARMIL1, INF2, CEP131, ARMC9, SMNDC1, GGA1, ATP6V0E1, GPATCH8, IL13RA1, PPP2R3C, BIN1, BCAT2, H3C11, ARHGAP25, AOX1, HCN2,
ARIH1, ADCY2, C1orf35, TOP2A, PTPN1, AP1M2, EIF4E2, CCNB1, DDX43, HSBP1, DMWD, CCDC40, LINC01565, PAX8, RFC2, TSKU, MVB12B, CACTIN, ALDH7A1, HCG4, CD28, BCR, ZNF91, CACNG5, H2BC8,
ACSBG1, ASF1A, ING1, CRTAP, SLC14A2, APBA1, ARRB2, XBP1, MTCL1, ATP2C1, KNL1, APBB2, CALY, ARMH3, LHX1, CEACAM5, CCDC15, GET1, NUP62, CDC14B, FAM153A, ABHD5, FAM149B1, LDB3, DICER1,
EPOR, FGA, CCR1, CHD7, ZNF862, ENPP1, BBX
